# P2RY13

Organism: Homo sapiens
Source: Harmonizome dataset LINCS L1000 CMAP CRISPR Knockout Consensus Signatures
Set type: gene perturbation
Association: gene-gene associations by differential expression of gene A following perturbation of gene B
Measurement: gene expression by L1000 assay

purinergic receptor P2Y, G-protein coupled, 13. The product of this gene belongs to the family of G-protein coupled receptors. This family has several receptor subtypes with different pharmacological selectivity, which overlaps in some cases, for various adenosine and uridine nucleotides. This receptor is activated by ADP. [provided by RefSeq, Sep 2008] (NCBI Entrez Gene Database, 53829)

Increased expression (250):
RPS4Y1, HOPX, KRT23, CYP1B1, CD52, NPY1R, EPCAM, LYZ, CXCL14, CXCL12, TXNDC9, CHRDL1, LXN, NUSAP1, MMP7, FABP4, C7, THBS1, PLN, RARRES1, CLDN10, CKS2, NPTX2, DDHD2, SLC37A4,
S100P, CDH1, PCNA, CRIP2, EIF5A, DCN, ALG5, CTSK, ALOX5, HMGB3, EIF4EBP1, GAS1, SCRG1, SPINT2, CEP15, ELF3, ASH2L, PXMP2, COL10A1, CILP, SORBS1, ANXA4, ENPP1, PBX1, DCTPP1,
CCDC85B, GPX1, IDH2, AK4, COX7B, GPX2, PSME1, PRKD3, GTPBP8, RLIG1, PDLIM3, NNMT, ITGB3BP, TMT1A, AKR1C3, CIAO3, IGF1, PRKAR2B, S100A7, GTF2H5, GSTO1, PPP1R1A, RAMP1, QPCT, CLC,
S100A8, FKBP1B, TIMM9, NANOG, NTS, RPIA, ASPN, PRDX4, RPA3, LSM1, ITGAE, ADGRG2, NDUFB5, SNRPG, TM4SF4, ACTG2, ERLIN2, HBD, NUP37, IGFBP5, PHLDA1, MME, TLE1, LCN2, AKR7A2,
ADGRG6, DES, RWDD1, TUBA1A, MANSC1, THOC7, PRUNE2, TMEM47, DERA, ADAM28, IL17RB, BIRC5, DNAJC15, TMEM14B, PPP2R3C, DCXR, MRPL57, CD200, H1-10, CARHSP1, PLAAT4, EVI2A, MMD, VCAM1, NSL1,
SKIC8, ARL6IP1, SIVA1, FXYD3, DCUN1D4, SDC1, SERPINE2, COL11A1, MOXD1, TFDP1, NDN, PRKACB, PLPBP, CETN2, CCNB2, CRISP3, TFPI, COMMD8, TMEM158, SIRT5, RCN2, TMEM100, IFI6, RRM2, HMGN4,
LST1, SSPN, NEK2, HSD17B2, SCAND1, CGRRF1, DYNLT3, LIPT1, PDZK1IP1, DNMT3B, HILPDA, GRAMD1C, ADH1B, CNIH1, PRIM1, AKR7A3, LPAR6, SH3BGRL, CLEC11A, CCK, SCD5, PLSCR4, SRGN, DCPH1, IFT52,
NSDHL, GBA3, ATRAID, NUDT11, FBXO5, CYP3A5, ZNF589, RGS10, GINS2, THBS2, STX8, RBM3, MB, CYTL1, MED7, DLGAP5, GRB7, CFDP1, FRZB, COX5A, NR2F2, DYNLT1, TSPAN12, KDM5D, BBLN,
FOXC1, RPL13, ELOVL6, ST6GALNAC5, VAMP8, HS3ST1, CDC42, DEFA4, MYBL1, COMP, S100A9, STX7, GMFG, ACOX2, DUT, BCAS2, RMI1, RPS27L, AHSP, ADIPOQ, GTF3A, AGTR1, ANXA10, GABRP, PART1,
TP53, COX5B, PDGFRA, TESC, UROS, C1orf54, CRIPT, RPL36, BIRC3, COL2A1, UBE2C, BCL11A, MPHOSPH6, STEAP1, VRK1, SERPINB9, KATNA1, PRKCB, FBXO21, NDUFB8, TYMS, HADHA, SH3YL1, TBPL1, GDF3

Decreased expression (249):
XIC, TRIB3, HSPA1A, RELB, OXA1L, MAGEA3, ADAMTS1, STC1, CADM1, NDRG1, SIK1, SERPINB2, BMP2, PRAME, STC2, GADD45A, SLC25A13, SPATA20, MAGEA12, GAB2, RCAN1, MET, ARID4B, HMOX1, CD55,
S100A2, SMAD7, PAK1, APOLD1, EGR1, AIM2, MARCHF6, YME1L1, COL4A5, GNAS, MAGEA1, SLC7A11, NIPBL, KIF5B, KRT14, KLF7, PEG10, ENPP2, DYNLL1, PPP1R15A, FRS2, TCTA, MAN2A1, TENT5A, CYP4B1,
AUTS2, PBX3, RHOB, MAP4K4, TBX3, LEF1, MYC, DST, DENND5A, ARID1A, KPNA4, SLC39A6, ALOX5AP, HSPB8, TIPARP, SIRT3, S100A11, SLC39A8, PDZD2, IL6, MYOF, NKX2-1, SFTPB, KTN1, FOSB,
GALNT2, MLLT11, VEGFA, AKAP9, ADAMTS5, ASNS, AHCYL1, POGK, AGAP1, SIK3, RBMS1, TRIO, ELL2, MAGEA4, NAA15, CUX1, GPATCH8, PGGHG, NPC1, REPIN1, WAC, SERTAD2, FOLR1, JUNB, DOCK9,
HSPA2, C4BPA, BRD4, COL9A2, MYH9, PPP2R5E, LYST, COL4A1, HSPA9, PON3, APLP2, PSMB5, YTHDF1, CALR, DRAP1, SSX1, WARS1, FNDC3B, EIF4H, RTN4, MARK4, BTG2, KDM3A, LAMB3, RGS16,
SENP6, ST3GAL5, NR1H2, PRRC2C, HIPK3, PRKAR1A, ZIC1, AKAP8, CCNA2, IL13RA2, PXN, OGT, USP47, H2BC12, COPB2, ALAS1, HSPA5, PPP4R3A, OLFML2A, PANX1, BAG3, OSBPL9, RGS5, DUSP2, GSK3B,
MYO1B, SPEN, MSX1, EIF4G1, IGF2R, ENAH, HUWE1, UBR4, NCOR2, LAMP3, ARHGAP44, TCF4, SCGB1A1, FOSL2, TGFBI, SOCS3, KANK1, SLC18A1, MKRN1, NCSTN, HIP1, GYS1, RAPGEF2, MAP7D1, HOXC10,
CLNS1A, MTUS1, WNK1, BAZ2B, HSP90AB1, BEX1, SERPINI1, TLN1, ATF7IP, PICALM, SPRY4, DNAJB2, CAPN7, SFTPD, SLC38A1, CHD7, SLC7A6, VWF, KCNJ2, JMJD6, GTF2IRD1, SLC1A3, SETBP1, RAB5B, PCDH17,
SCGB2A2, HSPA4L, GPI, SPRED2, P2RY2, CNPY3, CNOT3, KDM6B, DCBLD2, RAB7A, ANXA1, NDRG4, SH3BP4, ADGRA3, MVP, ASXL1, ADGRE2, AHCYL2, GTF2I, TYMP, RHOBTB3, CCN3, NIT1, MCL1, DROSHA,
RAB38, TNFRSF21, PDHX, BCL6, WDR1, P4HA2, CSRP2, ADRB2, UBR5, KMT5B, TPSAB1, TBX2, PHLPP1, RERE, HLX, NBPF10, CHD8, ZYX, CREB3L2, FAM193A, PLXDC1, ZFAND5, ODC1, STAT6

Link: https://ncbi.nlm.nih.gov/gene/53829
